Gene set: Atf7ip2 Deficiency mouse GSE7381 sample 188
Species: Mus musculus
Database: Enrichr library Gene Perturbations from GEO
Study: GSE7381
Set type: genes differentially expressed after knockdown, knockout, mutation or overexpression of the named gene
Resource: http://www.ncbi.nlm.nih.gov/geo/

Up-regulated or higher (296):
1110006E14RIK 1200015M12Rik Abracl Acadm Actc1 Actn2 Adipoq Agpat4 Agtr2 Ap2s1 Ap3s1 Aplnr Aqp1 Arhgap36 Arhgdib Armcx3 Aspn Atp1b4 Atp2a1 Atp5me Atp5mj Atp5mk Atp5pb Atp5pd Atp5po
Atp6v1g1 Avpi1 B2m BC094435 BC100530 Bex1 C1qa C1qb C78339 Ca3 Cacybp Calm4 Capn6 Capza1 Capza2 Casq2 Cat Cav1 Cavin2 Cavin4 Ccng1 Cdkn1c Cfdp1 Cfl2 Chi3l1
Chit1 Ckm Clca2 Clk1 Cltc Cma1 Cnih1 Cnot6 Col5a2 Col6a1 Cops9 Cox4i1 Cox6b1 Cox7a2 Cox8b Cpa3 Crabp1 Csn1s1 Csn1s2a Csn2 Csn3 Csrp3 Ctla2a Ctss Dbi
Dcn Ddx3x Dek Dynlt1a Eid1 Eif2s2 Eif2s3x Eif3a Eif3e Eif3k Emc2 Eno3 Erdr1x F13a1 Fabp4 Fabp5 Fam111a Fau Fhl1 Fkbp3 Fnbp1l Fth1 Gapdh Gas5 Gatm
Glo1 Glrx5 Glycam1 Cycs Gm10268 Gm14419 GM19558 Gm3150 GM3601 Gm4076 Gm8203 Gm9790 Gng10 Gpbp1 Grb10 Gsto1 H2ac23 Hdc Hint1 Hmgn2-ps1 Hmgn3 Hnrnpa2b1 Hnrnpa3 Hnrnph1 Hnrnph2
Hnrnpu Hsp90aa1 Hsp90b1 Hspd1 Ifitm1 Igf1 Il2 Irs1 Itgb1bp2 Itm2a Jpt1 Kctd12 Kitl Klhl13 Krt12 Krt16 Krt6a Krt6b Lamp2 Larp4b Lce3c Lce3f Lgals1 LOC100504949 Lox
Lpl Luc7l3 Lum Matr3 Mdh2 Meg3 Mest Mgst1 Mid1 Mki67 Morf4l1-ps1 Mrc1 Mybpc1 Myh3 Myh8 Myl1 Myl4 Mylpf Myom1 Myot Myoz2 Naa50 Nap1l1 Nckap1 Ndn
Ndufa1 Ndufa13 Ndufa2 Ndufa5 Ndufb10 Ndufb7 Ndufb9 Ndufs2 Ndufv3 Neat1 Neb Nme2 Nnt Npm1 Nrk Oat Ogn Pebp1 Peg3 Pgam2 Picalm Pkm Plagl1 Plpp3 Rbp7
Polr2m Postn Ppp1cb Cap1 Ptn Pygm Rap1a Rbbp7 Rbm7 Rhob Romo1 Rpl11 Rpl13a Rpl14 Rpl17-ps10 Rpl22l1 Rpl27a Rpl35 Rpl36 Rpl36a Rpl38 Rps19 Rps20 Rps24 Rps27rt
Rpsa Rptn Rtraf S100a10 S100a8 S100a9 Cd36 Sec61g Selenop Sema3c Septin7 Serpinb3c Sfr1 Spp1 Sh3bgrl Slc25a4 Slc2a1 Sln Smc4 Smim15 Smpx Snhg8 Snrpd2 Snrpe Snrpg
Snx2 Sprr2a1 Sprr2a2 Sprr2d Sprr2h Srgn Srl Srp54a Ssr3 Stag2 Stfa2l1 Stfa3 Strn3 Sumo1 Tab2 Taf13 Tceal7 Tcf4 Tent5a Tma7 Tmed3 Tmsb4x Tnnc1 Tnni1 Tnni2
Tnnt1 Tnnt3 Tomm6 Tpi1 Tpm1 Tpm2 Ttn Tuba1a Tyrobp Uqcr11 Uqcrb Uqcrh Urah Vbp1 Wap Wfdc12 Wfdc18 Xist Ywhab Zdbf2 Zranb2

Down-regulated or lower (303):
2310022B05Rik 6430706D22Rik Loricrin Acer1 Acot1 Actb Actg1 Adh1 Agpat5 Ajuba Alox12b Ank Anxa1 Anxa9 Aox4 Apcdd1 Arf1 Arl6ip1 Asprv1 Atp6v0c Bpifc Bsg Btg1 C1qtnf3 Calml3
Capns2 Ccl21a Ccnd2 Cd9 Cdh1 Cdkn1a Cdsn Cebpa Cebpb Cfap57 Clic3 Clic4 Cnfn Col1a1 Cope Cpm Crct1 Csnk2b Cst3 Csta1 Ctnnb1 Cyp2b19 Cysrt1 Dapl1 Dct
Dctn5 Ddx3y Dgat2 Dhcr7 Dmkn Dnajb1 Dsg1a Dsp Dstn Dusp1 Dynll1 Ecm1 Eef1a1 Efhd2 Egr1 Egr3 Eif3f Eif4a1 Eif5a Elmod1 Elovl1 Elovl4 Emp2 Endou Eps8l1
Eps8l2 Ero1a Esrp1 F3 Fads2b Fam25a Fat1 Fdps Flg Fndc9 Fstl1 Fxyd3 Gdpd3 Ggct Ggh Gja1 Gjb2 Glrx Gltp Gm10335 Gm10709 Gm12508 GM19865 Gm3579 Gm6402
Gm6788 Gm94 Gnb2 Gpc3 Gpld1 Gpr87 Gprin2 Grhl1 Gsdma Gsta1 Gsta2 H19 H1f0 H3f5 Hal Hba-a2 Hbb-b1 Hdac1 Hebp2 Hnrnpab Hnrnpf Hopx Hrnr Hsp90ab1 Hspa1b
Hspb1 Htra1 Ide Ifi30 Il36rn Itm2b Itprid2 Ivl Jup Kctd5 Khdrbs1 Kif26a Klf4 Klk5 Klk7 Klk8 Kprp Krt1 Krt10 Krt14 Krt15 Krt23 Krt25 Krt27 Krt35
Krt5 Krt71 Krt73 Krt78 Krt79 Krt85 Krtdap Lad1 Lap3 Laptm4a Lce1a1 Lce1a2 Lce1b Lce1c Lce1d Lce1h Lce1i Lce1m Lgalsl Lipm Lmo4 LOC100044627 LOC100503055 LOC100505027 LOC100505293
Ly6d Ly6g6c Lypd3 Lypd5 Mboat2 Mif Mlf2 Psap Mup7 Ndufs5 Net1 Niban2 Nlrp10 Npl Nrarp Oaz1 Oaz1-ps Pabpc1 Parl Pcbp1 Pcbp2 Pcsk6 Pdlim2 Perp Pfn1
Pgk1 Pkp1 Pmel Ppia Ppl Prdx2 Prdx5 Prnp Prr9 Psapl1 Psmb7 Psmc5 Psmd8 Ptgr1 Ptma Ptms Ptprf Pttg1 Rab25 Rack1 Dsc1 Rdh9 Rnaset2a Zfp36 Rnf225
Rnf227 Rnh1 Rpl10 Rpl10a Rpl13 Rpl17 Rpl19 Rpl23 Rpl31-ps12 Rpl31-ps17 Rpl32 Rpl36al Rpl39-ps1 Rpl4 Rpl6 Rpl7a Rpl8 Rplp0 Rplp2 Rps16-ps2 Rps18-ps6 Rps2 Rps26 Rps28 Rps29
Rps3a1 Rps5 Rps6-ps4 S100a11 S100a14 Sbsn Scd2 Scpep1 Sdr16c5 Sdr42e1 Serpina12 Serpinb7 Sftpc Sgk1 Slc46a2 Slc71a2 Smpd1 Sparc Spint2 Spns2 Sprr1a Spry1 Srsf5 Sult2b1 Susd2
Swi5 Tacstd2 Tchh Tecr Tgm1 Them5 Tlcd3a Tmed9 Tmem40 Tmem45a Tmem54 Tob1 Tpt1 Trim29 Tuba1b Tuft1 Txnip Ubb-ps Ubc Vamp3 Vcp Vim Wfdc21 Ybx3 Ykt6
Zfand6 Zfp185 Zfp750
